FAHD1
Homo sapiens, CM4AI KOLF21J CRISPRi Gene Perturbation Atlas, Harmonizome

Up-regulated genes (243):
AAK1, ACAN, ACHE, ACOT1, ACSS1, ACTL10, ACYP2, AGBL4, AK7, AKR1C2, AMDHD1, ANGPTL5, ANKRD62, APOA1, APOA2, ARR3, ART1, ATOH8, ATP2B3, BBS5, BEST3, C17orf100, C17orf114, C3orf22, C5AR1,
C9orf152, CACNG3, CALML6, CASQ1, CATSPER3, CBX1, CCDC186, CCL25, CCL27, CCN6, CCNB3, CD5, CD8A, CDHR2, CDK5, CDKN1C, CFAP47, CHCHD3, CHRD, CHRNB2, CHRNB4, CIMIP2B, CLDN23, CLDN34, CLEC6A,
CNBP, COL7A1, COMT, COX15, CRHR1, CSTA, CYSLTR1, DALRD3, DARS2, DMBX1, DNAH1, DNAH12, DNAI1, DNAJC4, DYTN, EDAR, EDNRA, ELAVL4, ELMO3, ELMOD2, ELP6, ENTPD5, EQTN, ESYT1, EXOC3L1,
EYA2, F2, FAM209A, FGF9, FGL2, FOXG1, FOXN3, FOXN4, FOXRED2, FRG2C, FUT3, GGN, GIPC3, GJB5, GPR26, H2BC1, HACD1, HADHA, HAS1, HORMAD2, HSPA12A, HTD2, HYLS1, IFIT1B, IL1R1,
IL36R, IQGAP2, ISL2, ISLR2, ITGB2, ITGB7, ITIH2, KCNJ1, KCNK9, KCNS1, KLHL35, KLHL41, KLK10, KLRF2, KRT3, KRTAP8-1, LBP, LCN10, LGR6, LIN37, LMAN1, LNPEP, LOXHD1, LPO, LRRC36,
LRRC74B, LRRD1, LTBP2, MCMDC2, MCTS1, MEI1, MEIS1, MMP13, MRGPRX3, MROH8, MRPL30, MRPS18B, MSR1, MT1M, MYH6, NETO2, NKX6-1, NOL11, NPSR1, NPY2R, NRSN1, NT5DC4, NUDT15, NUDT18, NUTM2A,
NXPH3, NXPH4, OIT3, OOSP3, OR10AG1, OR14A2, OR1L6, OR2A2, OR2A5, OR2AG2, OR2B6, OR52N1, OR56A4, OVCH1, PBOV1, PCDHA11, PF4V1, PGR, PHLDB1, PIERCE2, PIH1D2, PITX2, PLA2G2A, PMIS2, PON3,
POTEI, PP2D1, PRMT3, PRPH2, PRR4, PRRC2A, PRSS33, PRTN3, RASD2, RASSF6, REG1A, RGS9BP, RNASE10, RNLS, SAMD3, SEMA3G, SERPINB2, SGCA, SH2D6, SIAH3, SLC16A2, SLC46A2, SLC5A1, SLCO1C1, SOWAHB,
SOX30, SPINT4, SPMIP11, SPOCK2, ST18, STARD6, SUSD2, TAF7L, TBC1D32, TDRD1, TEKT5, TFF3, THRAP3, THTPA, TMBIM6, TMEM176B, TMEM233, TMEM86B, TNF, TNFSF9, TPBGL, TPPP, TRAM1L1, TRIM50, TRIM52,
TUBG2, UCP1, USP12, VAV1, VCX3B, VEZF1, WDR87, WDR93, WFDC11, WFDC6, YLPM1, ZFP28, ZNF492, ZNF513, ZNF648, ZNF704, ZNF705A, ZNRF3
